Organism: Homo sapiens
Source: Harmonizome dataset CM4AI KOLF21J CRISPRi Gene Perturbation Atlas
Set type: gene perturbation
Association: gene-gene perturbation associations by differential expression of gene A following perturbation of gene B
Measurement: gene expression by RNA-seq

Increased expression (314):
SLC22A10, BHLHE22, ERN2, NOD2, LIX1L, FCGBP, PTAFR, GJB4, AADACL4, PAX7, SLC16A8, FAM90A1, C6orf58, GFAP, TM4SF1, DGAT2L6, ADRB2, MEP1B, GJA4, GJA3, HLF, RNF17, SLC6A18, PDE6C, NOTO,
FAM180B, TP73, AKAP14, GPR52, TRIM17, CEP295NL, LILRB3, GDNF, GALR3, SPHK1, KLLN, MYL7, LOC105378220, ITIH2, PRR29, RTP1, CFAP53, UPP2, ATAD3C, BLOC1S3, SGCA, BMP2, TAS2R19, SYCE3, TUBB8,
NEU4, ADAD2, SLC23A3, SLC39A5, GCKR, LOC124906892, BHLHE40, TNFRSF9, DRP2, PTGER2, C2orf80, RGPD4, FGF6, ERAS, SAXO5, TNFRSF11B, MCHR2, VN1R2, SPRR2A, SPRR2F, TAF9B, PDC, PLCZ1, SLC1A7, TSPAN8,
CMKLR1, LY6K, KCND3, ELFN2, STING1, CCDC9B, FAM237A, SPMIP8, CIMAP1D, MDFIC2, H3C14, ACP7, CFAP73, UBE2L5, CATSPERZ, ERFE, SPATA46, VEGFD, DEPP1, LRRN4CL, ABCB11, ASIC4, ADGRG1, OR2AT4, C3orf80,
AXDND1, BBS5, THPO, CLEC3A, PTGDR2, LGALS7B, IFIT2, PTPRC, PRB3, OAS1, HSPB6, RNF113B, MC1R, COX8C, LGSN, NPIPB8, FGFBP2, ATP2B3, FOXI3, EXOC3L2, TMEM179, SPDYE17, FAM186A, PRR19, PRR18,
PRRT1, DDX47, NPPA, TBC1D10C, WFDC1, C16orf78, CD248, PSKH2, MAB21L3, XK, VWA3A, COL17A1, SFRP5, SLC31A2, TTC16, GRIN3B, F11, CDHR2, MATN4, CLC, CNTF, AMIGO1, CSTA, SV2C, KCNS1,
C11orf91, DPRX, CXCR4, KRT222, GLOD5, RELN, MESP1, FAIM2, RIN1, KLHDC1, CDC42EP1, C10orf105, TTC29, ZNF831, EVI2A, VMO1, GOLGA8H, GALNTL5, OR52N2, PFN4, CCNI2, PLCD4, CRYBA1, TF, RBM24,
LRRC3, GDPD4, GDPD3, PLA2G12B, NT5C1A, TMEM31, DAPL1, ATP10B, IDI2, MRLN, DDX4, C5AR1, TRPM1, RGL4, ZBED6, TSKS, GPR50, DGAT2, PDCD1, CEACAM21, SYTL4, DMTN, TGM4, EPX, POTEI,
ASAH2, RNASEL, FAM81B, ELL3, HIGD1B, POTEF, APBA3, DEFB134, ANKRD30A, NLRP9, CLCA1, IL17C, PCDHA11, POU2AF3, HID1, LECT2, DPPA2, EIF6, C16orf96, USP21, HIKESHI, NF1, HSDL2, GLB1L3, SLC14A2,
RASGRP4, COL9A1, C1QTNF12, CNR1, CCR10, RIBC2, PDE1A, CNBD2, CACNA1G, TBKBP1, RDM1, KMT2A, GRK6, JPH3, WEE1, NPTN, NME3, NUFIP1, BBS10, EFEMP1, FADS1, BCL2L1, PEMT, BDH1, IARS1,
MRPS17, ARL11, PVRIG, E2F1, IZUMO3, PYCARD, ABHD15, ZNF106, NAA10, LTBP2, CPNE3, LPAR1, SC5D, NHEJ1, TOMM7, PCSK4, TNPO3, DERL2, RBAK, KPNA4, RPL3, MUC3A, CLSTN3, VDAC2, CNFN,
SLC17A5, HS1BP3, STOX1, SRSF5, PCID2, DMAC1, NCOA6, TYK2, SLC7A10, RAC1, BCL7B, ENOPH1, LMO7, CCT3, NIPSNAP1, NTM, TMCC1, SSBP1, ELL, PPP6R2, PPP2R3C, PLEKHG5, KBTBD4, SDCBP, CHST12,
UNC119, ENTR1, PRKD1, GOLGA2, ZNF710, DDX59, DDX39B, FSCN1, GLB1, DNMT3B, NYNRIN, H2AX, PHF11, GPR153

Decreased expression (135):
ECM1, MTTP, CD53, TRPC3, CD163L1, AJUBA, HSD17B2, NECAB2, ZNF10, JSRP1, DNAJC12, PRSS50, CCDC62, CLPSL1, CCDC158, SGK2, STAP1, MYL5, ZBTB32, GTF2A1L, CHRNA9, ITPKC, DDTL, PCDHA4, TMPRSS5,
C7orf78, NPIPA6, ACSBG2, VN1R1, NEIL1, SPATA17, EFHC2, ANKRD13D, ZRANB3, MRPL47, ODF2L, MAP1LC3B, RPS6KA2, USE1, CHMP4C, SPRED1, SAMD13, SLIT3, GPR3, SLC17A9, PLPP7, TRDN, SHANK3, SOAT1, ZNF484,
YEATS2, TMEM18, BPNT2, ADAM10, RPRD1A, TAF1A, DPP4, DMGDH, STK36, PELI2, POMGNT2, DLD, SOHLH2, KIF3A, TBCB, SLC8A1, SOX4, KLHL17, CRB3, BANK1, NKAIN4, PTCH2, NAA80, PRAG1, ZNF408,
SLC22A2, ZNF112, STRIP2, CTH, MEGF10-DT, TTLL11, SPIN2B, CCDC28A, NPRL2, KIFC3, SDC4, RBM14, LRATD2, DSTN, SHROOM1, PLD2, RERE, WDR11, ANKRD33B, CHTOP, DDB2, SHOC2, PYGL, KHSRP, HSPA14,
TSEN2, B2M, EXT1, GPALPP1, SLIT2, CMTM3, SPAG5, SLC16A12, STRA6, DPPA4, ZNF707, MMP14, BCL2L2, CLASP2, ITPR1, VOPP1, RNF157, TERT, CDK19, RAB7A, EFHC1, CEMIP2, GNL2, MKRN2OS, ZNF487,
KDM8, ZNF530, SEC23B, TK1, KIRREL3, DYRK1A, SEC14L5, LNX1, CDK7, FAM20B

Set: ASTE1
asteroid homolog 1 (Drosophila).  (NCBI Entrez Gene Database, 28990)
